Set: SBDS
Species: Homo sapiens
Database: Harmonizome dataset LINCS L1000 CMAP CRISPR Knockout Consensus Signatures
Description: Shwachman-Bodian-Diamond syndrome. This gene encodes a member of a highly conserved protein family that exists from archaea to vertebrates and plants. The encoded protein may function in RNA metabolism. Mutations within this gene are associated with Shwachman-Bodian-Diamond syndrome. An alternative transcript has been described, but its biological nature has not been determined. This gene has a closely linked pseudogene that is distally located. [provided by RefSeq, Jul 2008] (NCBI Entrez Gene Database, 51119)
Link: https://ncbi.nlm.nih.gov/gene/51119
Set type: gene perturbation
Association: gene-gene associations by differential expression of gene A following perturbation of gene B
Measurement: gene expression by L1000 assay

Increased expression (248):
LCN2, IPO13, IFIT1, H2BC5, IFI6, PLK2, MX1, ATF3, IFI44, LXN, RND3, CCL20, GPNMB, TRIM29, TNFSF10, S100A9, PRPF4, HSPA1A, GADD45A, IFI44L, IFIT3, RSAD2, TFPI2, LPAR6, IFI27,
ISG15, RRAGD, ZDHHC6, REG1A, CFB, CD55, MX2, LSM5, FRMD4B, NUP50, LAMP3, ZNF91, REG1B, SLC7A7, BAZ2B, PELI1, ACP5, SLCO3A1, CITED2, MID1, CD200, PERP, XAF1, DNMT3A, ANXA1,
CASP10, STX3, TIMM9, TFRC, SGK1, MTUS1, DKK1, CDH6, CXCL10, SNAI2, CHST15, BEX4, TRIB2, CEACAM1, SMURF2, GDF15, INHBA, AOC1, PDGFC, SLC31A2, DDIT3, HOXD1, STAT1, ARHGEF12, RPS27L,
H1-2, MYO1B, KYNU, ASS1, ZNF586, MICAL2, IFIH1, KRT23, PTP4A1, EVI2A, HSPA6, HTRA1, EPAS1, UFD1, SNX11, CEMIP, C21orf91, VAMP8, ADGRF5, HBEGF, RHOB, SH3GLB1, PTK2B, THBS1, PARP12,
PAPSS2, RHOBTB1, DOCK4, TGFA, PELO, EPS8, ZNF331, PPP1R16B, LAMC2, TIMP3, ARHGEF3, TNFRSF21, ARMCX1, ATP6V1C1, OAS2, HDAC9, EXT1, MBD1, OSBPL10, IRAG2, CEACAM6, CXCL11, NAT1, TREM1, SIRPA,
HMOX1, GUCY1A1, GPX2, FOSB, CLEC2B, ATP6V1G1, OAS1, ZNF93, WWC1, AHR, TMEM140, MGAM, TGM2, UBE2L6, WAC, TARS1, OGFRL1, SAMD9, UPP1, ADIRF, KLHL24, ATP2B1, SAMD4A, GRB7, PLIN2,
ALOX5, S100A12, CORO1C, SKAP2, S100A8, SNAPC1, CHIC2, CALB1, ZNF706, GALNT3, TBC1D9, IER5, IL1R1, YAP1, CD46, PICALM, IFIT5, SLC38A2, MIR22HG, HSPH1, F2RL1, KLK10, RALA, GOLT1B, ZNF430,
IVNS1ABP, CLK4, CHGB, FOS, PARP6, PFDN4, BCAT2, SUSD4, JAG1, AFTPH, DPEP1, TSC22D2, TM4SF1, RABGGTB, KLF7, ASAP2, CXADR, NOX4, MMD, CDC42EP3, CDKN1A, MCOLN1, CXCL8, SULF1, ERBB4,
PIK3CA, IL1RN, SP110, CAST, LAMTOR3, RTP4, IRF9, DMBT1, UGCG, CHRNA3, UCP2, EIF5, MARCHF6, MAMLD1, SLC39A8, FCGR2B, CTSD, ELL2, PTRH2, CXCL1, RIPK2, TBX3, BCL2A1, WSB1, EIF2AK3,
ABHD5, CD2AP, MRPL40, GNG11, SERINC1, CYFIP2, HOXD3, KLK7, ENPEP, REXO2, CRISP3, OAS3, NT5E, PDZK1IP1, FGD6, CEBPG, DUSP5, RRAGC, RPL26L1, RPL36, H2AC8, RYBP, POLR2D

Decreased expression (250):
SIRT3, SYNGR3, DLK1, USP7, SELENOP, HOPX, ANXA6, AGR2, PUF60, PTCH1, TFF3, SRPX, AKR7A2, MYBPC1, IMPA2, GSTA4, C1R, CDC20, ABCA8, TNNC1, KANK2, BCHE, EEF1A2, AKAP7, MSX1,
GPM6A, CLU, ITM2A, ECI2, GAS1, NES, PBX1, FGFR3, SYNM, MXRA7, FBLN5, CD99, PDGFRA, NRN1, NKG7, COL4A5, FABP7, DMD, SERPINB9, EIF5A, IGFBP6, COL9A3, SPARCL1, TPM2, PSAT1,
NKX2-2, LRIG1, TM9SF3, POLG2, ACTA1, SUB1, REEP1, ISLR, TFF1, SERPINA3, CIT, TMEM255A, CH25H, CDH3, NPY1R, GZMB, CHI3L2, BEX1, FSTL1, PRF1, CFH, RAB40B, UBE2S, C1RL, CD151,
BAD, ADO, PLK1, GABRP, SLC25A11, DIRAS3, HMGB3, LTBP4, CX3CR1, NR1H3, CLIC3, PGC, RHOA, OGFOD3, DNMT3B, CALCA, GZMH, KIF20A, NLGN4X, SERPINB6, TSPAN8, NTRK2, GSAP, PLTP, NOVA1,
HMGN5, OGN, DENND2B, SPINK5, KRT1, RTN1, IL2RB, CYFIP1, LTBP2, PMP2, CD81, SORD, C1S, CMTM6, PGD, EGR2, LGALS1, DLGAP5, GRIA2, ARHGAP19, TBCD, BIRC5, PLP1, ARPC1B, PIK3R1,
GRB14, MFAP4, GLT8D1, SLC39A6, CHKB, AKR1B10, CHEK2, SPARC, TUBA1A, KLHL41, DCXR, LEPR, DPYSL3, TMEM45A, RAB20, WWTR1, PTPRN2, ZCCHC24, SEPTIN10, GLDC, SRR, SIDT2, HOXB6, MAGED1, ACADVL,
NEFH, GAL, HSD11B1, ITGAL, TIMELESS, PACSIN3, ADCY3, IMPDH2, SUV39H1, OBSL1, WNT5A, PAFAH1B3, FASN, MAP2K6, APMAP, COL3A1, HYOU1, PAPSS1, CA3, TXNIP, MYBL2, RPS6KA1, LMNB2, MB, GZMK,
HILPDA, KLRK1, HELLS, PRKCZ, CDCA4, GPD1L, PDIA4, PRDX1, TMEM168, PTPRZ1, HDAC1, SERPINE2, DES, SELENBP1, KLRC3, DALRD3, HEATR1, PRMT1, ADCY7, PAK1, CSPG5, AQP3, EIF4EBP1, DSG1, TWF2,
BAALC, MAPKAPK2, MAGEA12, PLCB3, IFITM2, ENO2, IGF2BP3, ADA, ADH1C, PCGF2, ARHGEF6, MYL2, KCNE4, SEPTIN9, NUCKS1, PNKP, NLRP2, EPN2, CCL5, DDIT4, GPM6B, NHERF1, SCRG1, NDN, PCCA,
HAUS4, CXCL12, CALR, TFF2, GSTP1, FOXG1, IGFBP2, TMEM254, CSRP3, HS3ST1, ENO1, MYOT, POLE2, PDIA6, PIP4K2B, IFITM3, SRI, ATP6V0E2, SERPINF1, DLG5, APOD, LIG1, NEK2, KRT2, TEAD4
